GSE187006 0 V 2 VALPROIC ACID HUMAN
Homo sapiens, Enrichr library RummaGEO DrugPerturbations 2025

Study: GSE187006
Set type: genes differentially expressed after treatment with a drug or compound
Resource: https://rummageo.com/

Up-regulated or higher (567):
NABP1, GRIN3B, EPHX3, C11orf96, ADCY5, EPOR, ALPL, TRIM7, SLC46A3, SCML1, WASF3, EPB41L4B, KLHL4, PLEKHH2, TPK1, CCNB3, NMRK1, TINCR, PHOSPHO1, PRRT1, LIG4, H2AJ, DSEL, MMP1, FAM194C,
DPEP2NB, CREB3L1, HDIP1, BEND4, RADX, SLC8B1, LEFTY1, RAB39A, H3-7, CREG1, HOXC12, HPS1, HLA-DOA, SYT9, SLC24A4, RIPK4, NCAM2, HES7, SLC43A1, MEI4, ICAM5, SLCO4A1, RTL1, CHRNA5, EXOC3L1,
LTK, TENM1, TLR9, WFS1, CGN, DTNBP1, FOXL2, INSYN1, KCNC4, MYO6, OGDHL, PTCD2, GSE1, MICB, SHB, GRAMD1C, TIAM1, SLC35D4, PPP1R3C, TDRD7, OTUD7A, CEP15, AZIN2, ZNF208, BMP5,
CDH15, EFNA3, STAC2, FAM124A, ZDHHC19, RTBDN, UBE2E2, ITPKA, TRHR, SLC22A31, KCNH4, ABCD2, NOTUM, HAP1, SMIM24, COASY, HPCA, C1orf115, ZNF774, ARHGAP44, VPS13A, NPTN, OR2H2, MISP, RGS7BP,
ASMTL, HMOX1, PKD1L1, GLRX, HOXC13, SCPEP1, FSTL5, CRHR1, KHK, LRIF1, TFEB, KIF20B, BCAS4, RASGEF1A, AREG, ANKRD18A, SLC16A11, NCR3LG1, ITIH5, ULBP3, TPSD1, RALGAPA2, KIAA0319, CILP2, NCCRP1,
RGS9BP, MAOA, RGS16, NCEH1, PNLDC1, AMY2B, SOWAHA, MYO18B, SLC4A11, PRMT2IP, LDB2, TMEM108, MMP9, CACNG5, LIPH, C3orf52, KANK3, KLHL5, LIN7A, BMAL1, RTN4RL2, SH2D5, KIF17, SH3GL2, AP1S3,
SH3BGRL, TESC, NFATC1, TNFRSF14, TCF15, RASD2, MYH15, PPP4R4, SLC7A14, MSANTD4, CALCA, RGPD8, GABRB2, GLCE, FGFR4, MAP3K15, KLK10, PRSS35, HAPLN4, SP9, CRLF1, NKD2, FBXO16, JAKMIP1, CLSTN2,
CNRIP1, NMNAT3, KAZN, ATP2C2, SCN4A, PAWR, OSBPL3, ALOXE3, MICU1, DOCK6, GRTP1, EIF3CL, XYLT1, FAM81A, KCNK12, KNDC1, KCNJ4, CALCB, BEX5, CDH22, PKP4, JCAD, NQO2, CNTNAP5, OR10D3,
ULBP1, EGLN3, RAB3IP, HDAC9, RHOF, TCAF2, TMEM255A, SLC67A1, SLC7A10, PCLO, HLA-C, GLI1, GABBR1, PACSIN1, ELOVL7, SDR42E1, TRADD, DLGAP3, PRKCSH, SVIP, SALL4, GRM1, USH2A, MAP2K6, SYPL2,
SPAG4, GUCY1B1, FGF12, RAB29, OBI1, ASCL5, KBTBD8, TRAM1L1, THEMIS2, SSTR2, TCERG1L, SLC29A1, TRIM25, BCAN, H4C15, GPR63, DUSP9, C4orf33, GRID2IP, ACOT13, KIF12, ANKRD9, SLCO4C1, LAMA2, MSH4,
TGFB1, ACTN2, FKBP5, UGT2B4, CCDC152, KCP, PSTPIP2, ASPHD2, WHRN, CRHR2, BLVRA, PXK, ATP8B3, SPDYE2B, GRID1, PKP2, CHRM4, VDR, NIM1K, RBM46, KDM4C, NELL1, DMAP1, HSPA2, TCF20,
PROSER2, GCA, LRAT, UGT8, DEPDC7, IPMK, NALF2, HYCC1, SUSD4, DISC1, CAMK1G, TSPAN15, BTN2A2, CGB5, LSM8, CCKBR, NTPCR, CCDC69, HLA-DMB, RAB3B, FLT4, IL16, ZFYVE28, KLHL8, PPP2R5A,
ATP10D, EML6, TNNT1, NXPH3, EPOP, RGS4, PABPC1L2B, ANKRD34B, COL24A1, SGSM1, DGKK, ABHD15, COBL, BCO2, PNMA2, LYST, TLE2, LARGE2, NRG3, PPP1R16B, GPR139, SEPTIN4, LRRC8B, ABCG4, PLCXD2,
PRKAA2, SIRPA, NDST4, CHRD, PROB1, LRBA, GXYLT2, BLVRB, PHYHIP, EBAG9, GNB1L, MLXIPL, ALK, SLC6A17, MYOZ3, SACK1G, TNNI3, FNDC1, CYP2J2, PLPPR4, ADM2, SCML2, WDR25, HAPLN3, CD82,
MRAP2, KCNH3, ACAD11, CRB1, MCHR1, L3MBTL3, CNNM4, ARHGAP18, UNC5A, KCNJ3, FBLN2, SLITRK4, LGALS9C, PCDH20, DOC2A, TEX19, GALNT18, SEZ6L, KCNA3, STXBP5L, CAMK4, GCSAM, CHRNA2, SERPINI1, RNF39,
ALDH1B1, MNX1, TEC, CAMK2G, CHML, SERTM1, RAD51AP2, SLC48A1, PHF21B, TMEM63C, FBXO2, RAB11FIP5, SAP30L, H1-0, CLPB, MYZAP, C4orf50, FRRS1, GRIN2B, PLPP2, RPP25, KCNIP2, SCUBE1, CD40, SUDS3,
REEP6, FAM234B, YBX2, ZNF367, GLP1R, SYT7, EGR3, KCNC3, ZNF215, PAIP2B, TBC1D2, GLIS1, SLC7A3, RFLNB, HDAC1, OTULINL, OMA1, HOXD13, RASGRF1, TMCC2, C3orf22, GLB1L2, SLC39A11, PPARGC1A, GRK3,
KCNC1, TSPAN33, TMEM54, GNG7, JADE2, FRMPD3, UMAD1, C14orf180, SPICE1, FAM43B, CD163L1, SLC9C1, CGB7, ZMAT4, GPR158, TPMT, HRH2, GREM2, MICA, AKR1C3, CCNYL1, LOC102724560, TOX2, ITPR2, CRABP2,
STOM, TMPRSS15, ENPP5, TMTC1, KITLG, RERG, CHRFAM7A, IL17RA, PABPC1L2A, CLDN23, PLCG2, CACNG7, ITIH3, GALNT14, DLX4, PALS2, MT1X, LMX1B, LPIN1, STBD1, SCN1A, NRIP3, CHRDL1, KISS1R, EFHD1,
ESRRG, UGT3A2, MPP7, STARD4, VWA5B2, HLA-F, PCP4L1, PPARGC1B, GGCT, KCNG1, TLR5, CLCN4, MYH14, VSNL1, KCNT2, CYP2U1, ARID5A, COA7, FRRS1L, ZCCHC2, HLA-A, ADGRG5, OLFM2, C12orf75, C11orf87,
NPPC, PRKCG, TRH, CACNA1G, GABRG3, HLA-B, PRKCB, PACC1, CCDC169-SOHLH2, CALCRL, SEC14L2, MARS2, TEX15, GAMT, FZD5, TIPE3, ULBP2, NPC1L1, UNC80, ESYT3, HSPA4L, FA2H, DPF3, SLC35F2, ANKRD33B,
STAT4, BARX1, SLC7A11, SPMIP8, PCDH10, GALNTL5, IFITM10, CDPF1, TSPO, CNGA3, CLDN10, NETO1, TJP3, SLC16A13, PTPRU, PPEF1, SLC2A4, SLC7A1, SNAP25, SLC45A1, PFKP, WSCD1, CLSTN1, SLC10A5, RASGRP2,
PLCD3, RLN2, CA13, WDR17, GABRQ, SPINK2, PPFIA4, GABRD, EDA, MAN1A1, USP28, NRTN, KCNB1, GPX5, SUSD3, SNCB, EML2

Down-regulated or lower (428):
COL1A2, NLRX1, ADAMTS9, TARBP1, TMEM101, LTBP3, MARVELD1, CFI, OLFML2A, SRSF6, VPS52, ANKRD10, EEF1A1, CRTAP, CSF1, TNS2, CFAP144, COL5A2, HNRNPH1, RHOBTB1, EPDR1, DDX17, CCND1, COL2A1, GMIP,
ADAMTS10, MYO15B, PCDHGC3, EWSR1, TWSG1, UBD, SPHK1, RCC2, TBC1D9B, SGSH, IFITM2, SPATA18, DKK4, PLEKHO2, CIMIP2B, LANCL2, TIA1, DDX39B, ADAMTS5, TDG, MAP3K11, TSPAN11, TEKT2, TNFSF12, EPHB4,
CDC42SE1, NHLRC4, KIAA1755, TLN1, OAF, CHSY1, AGO4, IGDCC4, CCNO, PDLIM7, COL5A3, CTPS2, DDX3X, TMEM91, BRPF3, FBXL20, HYI, PFKL, DAGLA, CDH2, NRDE2, SNTB1, AP5S1, ACAD9, MINDY1,
LRRC75B, NFIA, IDH2, ASPSCR1, SAXO4, PLXNB3, HGSNAT, PLSCR3, PTPRC, DRC1, PITPNM2, PARP14, NIPSNAP2, ZNF33B, ALDH1A3, SPG7, YAP1, COMT, SREK1, PLBD1, SEMA3G, OLFML2B, NUDT4, TUBA1B, TTLL3,
NOTCH2, TIMP3, FCGRT, MPZ, GASK1B, FAM120A, SLC27A3, TMEM92, LGI4, TMEM231, ERBB3, ATXN7L2, CSPG4, TP53, TGFBR3, CPT1C, ZNF561, CAB39L, COL4A1, CTNND1, FOXJ1, ZNF69, DXO, NKAIN3, MAP3K19,
TRIOBP, SOX10, PNISR, PBLD, TTLL10, SLC2A10, CCNL2, PHF10, GLIS3, KAT6B, TBL2, SLC16A6, FAXDC2, PTPN21, CFAP45, ID3, UFC1, SUSD1, DIS3L, CRPPA, ACOD1, CXXC1, PCDHGA10, CDK2AP1, LRRC46,
PXMP2, LRP5, TRIM13, FADS2, ASH2L, AMOTL2, CYFIP1, WDR13, FLNA, CHD3, DLEC1, ADGB, NOG, ITGB3, SHPK, SMOX, SCCPDH, PLP1, PARVA, CDK10, FES, SPEF1, NPRL2, LIMK2, PRKRIP1,
CYTH2, KDR, DNAAF1, SUCLG2, RHOJ, SKIC8, NRBP2, DNPH1, ATAD2B, RSPH1, TEAD2, ZMYND10, IRF9, RBM39, PLEKHA4, NPPC, SEMA3B, ADAMTS1, TP53I3, USP51, SEMA4A, SPARC, OGT, SH3BP2, ALOX15,
TP73, EPC1, MAU2, SLC22A5, CFAP126, ADAMTS15, DLX2, CNTNAP1, CAPSL, TPM4, TEKT1, RABEP2, C1QTNF3, BCAP29, LMNA, FKBP9, AK8, PLTP, GTF2I, COL11A2, ZSCAN26, CCDC190, CD200, GARNL3, ARMC3,
ZNF805, UGDH, TEAD4, TAFA3, TRIP6, ARHGEF1, RARB, COL1A1, STOX1, RNPEP, TXNRD2, RBM5, CYP7B1, TMEM234, PCDHGA11, BCL7C, ATL3, IGFBP4, PRR29, ANXA1, PLOD3, GLYCTK, ZNF85, LMNB2, GANAB,
C17orf113, LAMA4, MPDU1, FOXN4, DRC7, IFIT3, ATP1A2, CTNNB1, YPEL4, HSPB2, MCIDAS, SPACA6, PHF19, DCAF8, H2BC4, CIMIP1, PATZ1, MED24, SKIC2, TGFA, COPA, RBM25, KLHL35, ERBB2, PRDM11,
ITPKB, HDAC7, GOSR1, CIRBP, ODAD1, UNC119B, LOC102724023, PMF1-BGLAP, RCBTB2, DRC8, TMEM87A, SIX5, COL4A2, LASP1, CHRAC1, PCDHB6, C1QTNF6, CFAP65, ITGA4, ZNF207, SOX8, ENOSF1, TPM1, CFAP184, TK2,
AGER, RCC1L, MICAL3, ZNF33A, EIF2D, NCSTN, SYDE1, COL20A1, CROCC2, WWTR1, TPM2, ZKSCAN1, ST6GALNAC2, CUL7, CC2D2A, DNAI7, FBN3, IFIT2, SH3TC2, DNAH9, PPP6R2, IKZF4, OGFOD3, PTPRJ, AVEN,
HEG1, ALDH16A1, MTX3, ZFX, PHLDB1, WDR38, INSC, GTF2IRD2B, ZNF536, INTS6L, CDC20B, CCDC80, ZNF827, RIBC2, ST3GAL3, OGA, ABCA1, ZNF644, THBS3, RGS22, ZNF710, MATN2, PHOSPHO2, SPRY2, NEK11,
CADM4, DYNLT5, USP4, CUEDC1, MYO10, BRD9, GTF3C6, SLC15A3, MMP14, UBXN10, DDX6, CHST14, UBE2Z, PLEKHG5, SEPHS1, SEMA4C, DNAH5, RNF146, SPATA20, CERT1, RBM3, FGL2, ABCA8, DDX5, GFRA3,
FGFR2, ERBIN, UBXN11, HRNR, S100B, PNRC1, ADCY6, PDCD4, ZBED5, TNS3, GTSF1, VIM, H6PD, TCF25, SERPINH1, MEST, CFAP54, ARHGEF11, HMGXB4, DNALI1, SHISA2, SPAG8, FKBP10, UPF3A, TNFSF15,
FAM216B, DHRS3, PGAP3, AJUBA, CNTRL, NUMBL, TMPRSS5, EGFLAM, VWA3A, KAT7, CFAP52, P3H3, CCDC188, POGLUT3, SCARA3, FXYD3, TMEM117, WSB1, MAPK15, PRDM16, CLIP1, SUOX, BBOF1, STK36, DNAH1,
EGFL8, ZBED6, PER2
